# Genes Down-Regulated In Astrocytes Of HdhQ111 Vs HdhQ20 PMID32681824

Organism: Mus musculus
Source: Enrichr library HDSigDB Mouse 2021
Set type: gene signatures collected for Huntington's disease research
Resource: https://www.hdinhd.org/

Genes (36):
Arhgdib, Arpp21, Cacnb2, Cep126, Cox8a, Cracdl, Cyld, Dynll1, Eif4h, Gpr6, Hpca, Ido1, Jcad, Kazn, Kcnab1, Krt9, Med16, Myl12b, Ndufa11, Ndufb7, Ndufs7, Necab2, Pcp4, Pde10a, Pde1b,
Penk, Ppp1r1b, Ptpn5, Rasgef1a, Resp18, Rgs4, Rgs9, Rundc3b, Scn4b, Sh3rf2, Socs7

Study: PMID:32681824
